Organism: Homo sapiens
Source: Harmonizome dataset LINCS L1000 CMAP CRISPR Knockout Consensus Signatures
Set type: gene perturbation
Association: gene-gene associations by differential expression of gene A following perturbation of gene B
Measurement: gene expression by L1000 assay

Increased expression (250):
DNMT3A, GAPDH, AKR7A2, PRKCA, IMPA2, MPO, KIF20A, LMNB1, ELANE, RPS4Y1, PKM, CACNA2D2, SRGN, ZBTB18, NTS, DLGAP5, DCXR, ENO2, AURKB, COQ8A, ZDHHC6, SLC2A4RG, GALNT10, POSTN, TBC1D16,
TFF3, AZU1, POLG2, BIRC5, ANP32E, MYBL2, TPI1, MGP, SPC25, SHCBP1, PSRC1, B4GALT6, ANO10, CDCA3, TPX2, KIF15, HYOU1, DEFA5, PCGF2, SFRP1, MS4A3, EPHB2, FADS1, PGD, TRMT5,
ALDH1A2, PITPNC1, FASN, SLC6A8, H1-0, MYO5C, CCNB2, CAPN6, ADGRL2, TFF1, MKI67, SORL1, LIG1, ARID4A, OIP5, RNF144A, EREG, USP48, BUB1, PLN, GPI, P3H2, FBXO5, PIP4K2B, LTA4H,
NUSAP1, GMDS, SPAG5, PNMA2, RAPSN, CHEK1, USP13, IMPDH2, DHRS3, GYS1, TPM2, CDC20, RNASEH2A, TEAD4, FABP6, CLEC11A, FOXM1, KIF4A, MTA1, SF3B3, WASF1, REG1B, IGFBP4, PHB2, UNC13B,
CTSG, ASF1B, ANXA6, PLCB1, AGR2, KIF23, ADGRE1, GPD1L, CALR, GINS2, PRDX2, MID1IP1, ANP32A, CST3, SPRY2, KBTBD11, HACD1, NEIL3, MSRB2, NQO2, REG1A, GALNT12, ARID1A, TRIM28, ATP8A1,
CAPZB, GTSE1, MRPS2, LYZ, MCM6, CNN1, TBL1X, CCNA2, IFRD2, CADPS2, ATP1A1, SUCLG2, UNC119B, PRPF4, ALDH9A1, TNNC1, RAD51AP1, BCL2, LGALS13, OLFM4, DET1, RAD51, NCAPD3, BCHE, DES,
PKN1, GINS1, MYCN, FTO, NDRG3, AKR7A3, TBC1D4, SVIL, POLD1, SLC37A4, ADISSP, HMGB3, CHKB, NCAPD2, RUVBL1, HAUS4, UQCRC1, HPCAL1, PIMREG, SMARCD2, KANK2, MCM2, NCAPH, KIF18A, VPS51,
DAZAP1, IDH2, RSAD1, TRH, PLAT, APEX1, DDHD2, PRPF8, DCHS1, REG3A, TK1, DPYD, RPS26, SRC, MTHFD1, TPM4, FXYD6, PRTN3, POLA2, PRKDC, TMX1, CAD, ADSL, GNPAT, VANGL1,
TRAPPC12, SNRPA, BNC2, ELP1, SLC4A1, TMEM38B, LRP5, CENPF, SMYD3, RNASE2, KIF18B, NETO2, PATZ1, AGTPBP1, PRUNE1, POLD2, TACC3, NBL1, NUP85, MCM10, TMX4, DEFA6, PGC, MLEC, SNRPB,
CRLF1, FLOT2, PRC1, RHOB, ODC1, STMN1, COQ9, WWC3, HMMR, CDC45, PARPBP, TIA1, PCYOX1L, DZIP1, HDAC6, TREM1, OTUD3, WDHD1, TROAP, COQ2, OGFOD3, RPA1, HAL, SAE1, LSM5

Decreased expression (248):
PERP MAP7 TM9SF3 IFI27 AZGP1 KRT14 SLPI SCGB1D2 APOD SCGB2A1 SCGB2A2 KRT23 CCN2 TACSTD2 KRT17 IFIT1 KRT5 CP CASP10 HSPA1A GPNMB CXCL10 TPD52 SNAI2 EMP1
IFI6 HMGCS2 TM4SF1 KLK5 GADD45A ADIRF CXCL14 CFB ADM C3 TNFSF10 RND3 AMDHD2 KLK10 NEAT1 KRT15 DNAJA3 SAT1 SLC38A1 CLEC2B SGK1 MXRA5 PPL CXADR DCN
CPM DSP SPON1 MX1 SERPINA5 HSPA6 IFIT3 ATF3 HTRA1 AQP3 POLR2D CTSD IFI44L ANXA1 KLF5 NPY1R JCHAIN SCN3A AMIGO2 H2AC6 CA2 TRIM29 TUBB2A CLEC3B CRYAB
BEX4 AQP1 SWAP70 KRT6B FRZB F3 XIC BHLHE41 H2BC5 SERPINB5 NT5E DEFB1 IER5 H1-2 BAMBI ABAT CLU FTH1 MCOLN1 EIF5A PXDC1 DUSP5 MFAP5 KLK11 SLC38A2
MAP1LC3B HLA-DQA1 KLF4 MARCKS ATP6V1C1 ZBED2 BLNK PEG10 VTCN1 CGA PIP FN1 TNFRSF12A H2AC8 SMPDL3A CD59 RSAD2 BASP1 TFAP2C HOPX FOLR1 IKZF1 PTK2B IL1B ZDHHC11
CFH CCNG2 LAMTOR3 PELI1 HSD17B2 CTSK SOWAHC TGFBR3 THBS2 RAB9A RTP4 THBS1 PCK1 RRAGC ALOX15B SLC16A6 HSPA2 TSPAN8 A2M ADH1B CYP1B1 MSMB EFNA1 CYP4B1 HSPH1
LIMS1 DKK3 MARCHF5 CLIC5 PRDX1 PLXNC1 CD52 SLC30A1 SLC17A5 EHF KLF6 MIR22HG CYB5R1 IFI44 PALMD AKR1C1 ABHD3 TMEM176B HIGD1A SCRG1 KRT16 BTG1 SSX1 CDKN1A IL18
CLIC2 PTP4A1 HSPB8 UGT2B28 AKR1C2 ABCA8 CHST15 OXTR PPIF ISG15 NCOA2 ST6GALNAC5 PSAP LEF1 TPD52L1 ELL2 AHR KRT7 GABRP NOTCH1 GPRC5A LEPROT ARAP2 SCUBE2 SPINK2
KLK7 PGRMC2 KIAA0040 PDGFRA OPTN RAP1B INHBA TUFT1 KYNU CYP2C8 CD40 ARHGAP29 NEU1 VAV3 MCL1 PTPRN2 BLVRB TDO2 TSPAN13 SDC1 ELF3 PIK3CA PLAAT3 LUM MUC16
ECM2 KANK1 KRT6A ACOT13 MAN2A1 ECM1 OSBPL10 SEC62 VNN1 DPP4 GRB7 GLRX MYOF TBC1D9 SAR1B LYPD1 ELOB IPO13 DDX21 CTSV SLC31A2 SGCE LY96

Gene list: SUGT1
SGT1, suppressor of G2 allele of SKP1 (S. cerevisiae). This gene is homologous to the yeast gene SGT1, which encodes a protein involved in kinetochore function and required for the G1/S and G2/M transitions. Complementation studies suggest that the human protein has similar functions. Two transcript variants encoding different isoforms have been found for this gene. [provided by RefSeq, Aug 2008] (NCBI Entrez Gene Database, 10910)
Link: https://ncbi.nlm.nih.gov/gene/10910
